Set: SPG21
Species: Homo sapiens
Database: Harmonizome dataset CM4AI KOLF21J CRISPRi Gene Perturbation Atlas
Description: spastic paraplegia 21 (autosomal recessive, Mast syndrome). The protein encoded by this gene binds to the hydrophobic C-terminal amino acids of CD4 which are involved in repression of T cell activation. The interaction with CD4 is mediated by the noncatalytic alpha/beta hydrolase fold domain of this protein. It is thus proposed that this gene product modulates the stimulatory activity of CD4. Mutations in this gene are associated with autosomal recessive spastic paraplegia 21 (SPG21), also known as mast syndrome. Alternative splicing results in multiple transcript variants. [provided by RefSeq, Aug 2014] (NCBI Entrez Gene Database, 51324)
Set type: gene perturbation
Association: gene-gene perturbation associations by differential expression of gene A following perturbation of gene B
Measurement: gene expression by RNA-seq

Increased expression (251):
DNAJC22, C1QL3, PRAM1, HCK, OCSTAMP, FAM131C, PDE7B, SHCBP1L, FIMP1, TREH, ADTRP, FOXA2, PKP1, FAM240C, ELAVL4, PRB2, CYP2C18, TNFSF13B, MAP3K19, ALX1, FAM9B, SULT6B1, IFI6, FCER1G, CCDC177,
SLC28A2, ITGAM, PFN4, GALR3, EPHB3, ACAP3, CIDEB, PCDHB12, SLC46A2, SOWAHB, ZFP57, UPB1, HORMAD1, GMNC, TM4SF1, SPAM1, FOXA1, ANKRD22, MGAM2, FABP1, FGL2, TRIM15, PEAR1, CXCL1, NPSR1,
LRG1, FNDC7, S100A1, OPRL1, MYOM2, ADAMTSL5, CA9, MBD3L1, GUCY2D, TTLL8, OR10A2, PLK5, TUBB8, OSR2, NEUROD1, GSTM5, CSTL1, KCNJ9, KCNJ1, TRIM77, PRKAG3, HAO2, ZAR1, LTB4R2, SOHLH1,
ADRB1, ZNF441, SOAT2, MOV10L1, PXDC1, LGSN, NECTIN4, MISP3, LRRC8C-DT, AGA-DT, NOTCH2NLB, DEFB109B, C17orf113, CFAP97D2, GARIN1A, RNF227, HJV, ANKRD40CL, LRRC70, MTMR11, GLIPR1L2, COL19A1, TMPRSS11D, FAM90A26, ENPP6,
NFE2L3, NAPSA, MAP3K7CL, ZNF503, USP26, VWA5B2, SLC22A10, DDX47, SLC12A3, CFAP45, SH3TC2, ZNF575, DMBX1, TMEM236, MEOX2, DAO, AKR1D1, CLDN2, PPP3R2, NPIPA3, PTGDR, CRYBB3, CXCR6, KLHL41, MKRN3,
ERICH6B, PAGE4, APOC2, APOC4, MAB21L2, CYS1, ADGRA1, OR56A3, HSF5, SMYD1, NBPF8, SMIM22, EBF4, ITGAL, LRRC43, KCNK2, RNF112, SLC13A5, DRD3, SERPINA5, VWA3B, HAND2, BCL2L15, TCAP, GFY,
ESPNL, OTP, CASQ1, TM4SF19, SLC17A3, SLC18A1, PRTN3, MORN5, ISL2, IL11, IL1A, PLA1A, GTF2A1L, TRAPPC2, PTPN20, PTPN22, PRR35, CRYBA1, PDK4, PRRX1, IFITM10, GPBAR1, RERGL, CEACAM21, PPP1R3A,
THEMIS, ABCA4, CTAG2, RXRG, CLCF1, TMEM45B, PSD2, PTPN7, APOA1, PODN, POTEI, POU3F2, ACOT12, SLC51B, ABCA13, PTK6, ADGRF1, CD34, HBB, ADGRF5, CLEC14A, SPHK1, POTEJ, AMPD1, OR2A7,
FAM167A, TTLL2, ELAVL3, HADH, CFAP157, ACVR1, WFDC2, TULP4, MARVELD2, B4GALT2, ANK2, SNX12, TOR1A, FCGR2A, KCNA3, PDCD1, MCRIP1, NFKBIZ, IRAK1, PUS1, NSMF, TTC36, ZSWIM5, FRMPD1, PDCD6,
DHX16, GJA4, KCNH1, SEC31A, GOSR2, CD99, TANGO2, EIF4A3, PPM1K, CAMK4, HAPSTR1, MAP3K1, SRD5A1, ATG12, PALM2AKAP2, TRIM9, EIF4EBP2, MMP25, MMGT1, DCAF12, RTL8B, ZNF205, SNX24, BDH1, MMP2,
ZNF607

Decreased expression (115):
- CARMIL3 (capping protein regulator and myosin 1 linker 3)
- RMDN2 (regulator of microtubule dynamics 2)
- RASGRF1 (Ras protein specific guanine nucleotide releasing factor 1)
- AOC3 (amine oxidase copper containing 3)
- LEKR1 (leucine, glutamate and lysine rich 1)
- LOC102724877 (uncharacterized LOC102724877)
- SNAI2 (snail family transcriptional repressor 2)
- TNS4 (tensin 4)
- TRPA1 (transient receptor potential cation channel subfamily A member 1)
- ASB9 (ankyrin repeat and SOCS box containing 9)
- ZNF600 (zinc finger protein 600)
- C2orf72 (chromosome 2 open reading frame 72)
- RHCE (Rh blood group CcEe antigens)
- SLC2A2 (solute carrier family 2 member 2)
- VMAC (vimentin type intermediate filament associated coiled-coil protein)
- SPX (spexin hormone)
- VCX (variable charge X-linked)
- HTR1B (5-hydroxytryptamine receptor 1B)
- NCMAP (non-compact myelin associated protein)
- PLA2G5 (phospholipase A2 group V)
- BTN3A3 (butyrophilin subfamily 3 member A3)
- ZNF883 (zinc finger protein 883)
- ACOT1 (acyl-CoA thioesterase 1)
- IL27 (interleukin 27)
- SERPINB4 (serpin family B member 4)
- APP-DT (APP divergent transcript)
- RIPK4 (receptor interacting serine/threonine kinase 4)
- TACSTD2 (tumor associated calcium signal transducer 2)
- SIM2 (SIM bHLH transcription factor 2)
- FGF20 (fibroblast growth factor 20)
- SEL1L2 (SEL1L2 adaptor subunit of SYVN1 ubiquitin ligase)
- ADGRL3 (adhesion G protein-coupled receptor L3)
- KRTCAP3 (keratinocyte associated protein 3)
- SPG21 (SPG21 abhydrolase domain containing, maspardin)
- TESK1 (testis associated actin remodelling kinase 1)
- SCN4A (sodium voltage-gated channel alpha subunit 4)
- PPIB (peptidylprolyl isomerase B)
- ALOX12 (arachidonate 12-lipoxygenase, 12S type)
- YJU2B (YJU2 splicing factor homolog B)
- SEC22C (SEC22 homolog C, vesicle trafficking protein)
- ADAM32 (ADAM metallopeptidase domain 32)
- IMMP1L (inner mitochondrial membrane peptidase subunit 1)
- MAP2K7 (mitogen-activated protein kinase kinase 7)
- KLK10 (kallikrein related peptidase 10)
- CALCOCO1 (calcium binding and coiled-coil domain 1)
- GDPD1 (glycerophosphodiester phosphodiesterase domain containing 1)
- TESK2 (testis associated actin remodelling kinase 2)
- ZDHHC18 (zDHHC palmitoyltransferase 18)
- SEM1 (SEM1 26S proteasome subunit)
- TNS1-AS1 (TNS1 antisense RNA 1)
- NXPH2 (neurexophilin 2)
- VENTX (VENT homeobox)
- LRRC39 (leucine rich repeat containing 39)
- PSMD9 (proteasome 26S subunit, non-ATPase 9)
- TMEM240 (transmembrane protein 240)
- ADAMTS1 (ADAM metallopeptidase with thrombospondin type 1 motif 1)
- ZBTB7C (zinc finger and BTB domain containing 7C)
- CEL (carboxyl ester lipase)
- GNRH1 (gonadotropin releasing hormone 1)
- TOMM20L (translocase of outer mitochondrial membrane 20 like)
- RAI1 (retinoic acid induced 1)
- TSSC4 (tumor suppressing subtransferable candidate 4)
- C22orf39 (chromosome 22 open reading frame 39)
- CNGB3 (cyclic nucleotide gated channel subunit beta 3)
- RSRC1 (arginine and serine rich coiled-coil 1)
- DENND2B (DENN domain containing 2B)
- TCP1 (t-complex 1)
- NCBP3 (nuclear cap binding subunit 3)
- UNC5A (unc-5 netrin receptor A)
- CEP43 (centrosomal protein 43)
- PCDHGA6 (protocadherin gamma subfamily A, 6)
- ZNF514 (zinc finger protein 514)
- VSTM2L (V-set and transmembrane domain containing 2 like)
- PCGF1 (polycomb group ring finger 1)
- CEP97 (centrosomal protein 97)
- AP1M2 (adaptor related protein complex 1 subunit mu 2)
- EIF2B3 (eukaryotic translation initiation factor 2B subunit gamma)
- RALA (RAS like proto-oncogene A)
- PAN2 (poly(A) specific ribonuclease subunit PAN2)
- RPL37A (ribosomal protein L37a)
- KAT6B (lysine acetyltransferase 6B)
- ZNF266 (zinc finger protein 266)
- CLHC1 (clathrin heavy chain linker domain containing 1)
- CASKIN1 (CASK interacting protein 1)
- CDHR1 (cadherin related family member 1)
- H2AC20 (H2A clustered histone 20)
- MCMDC2 (minichromosome maintenance domain containing 2)
- SAP130 (Sin3A associated protein 130)
- NIT1 (nitrilase 1)
- VSTM5 (V-set and transmembrane domain containing 5)
- QTGAL (queuosine-tRNA galactosyltransferase)
- TRPV1 (transient receptor potential cation channel subfamily V member 1)
- C1QTNF4 (C1q and TNF related 4)
- JADE3 (jade family PHD finger 3)
- SEMA4D (semaphorin 4D)
- STRA6 (signaling receptor and transporter of retinol STRA6)
- PDZD2 (PDZ domain containing 2)
- CCNI (cyclin I)
- RAMAC (RNA guanine-7 methyltransferase activating subunit)
- CCDC9 (coiled-coil domain containing 9)
- VWC2 (von Willebrand factor C domain containing 2)
- RASA3 (RAS p21 protein activator 3)
- TTC39B (tetratricopeptide repeat domain 39B)
- ALKBH7 (alkB homolog 7, RNA demethylase)
- RNASEH2A (ribonuclease H2 subunit A)
- TTC8 (tetratricopeptide repeat domain 8)
- CPXM1 (carboxypeptidase X, M14 family member 1)
- RGS12 (regulator of G protein signaling 12)
- SAPCD2 (suppressor APC domain containing 2)
- PUS10 (pseudouridine synthase 10)
- CLIP2 (CAP-Gly domain containing linker protein 2)
- FBXO7 (F-box protein 7)
- PRMT1 (protein arginine methyltransferase 1)
- CHCHD1 (coiled-coil-helix-coiled-coil-helix domain containing 1)
- SOX13 (SRY-box transcription factor 13)
